Set: Xbp1 Liver Knockout GSE64824
Species: Mus musculus
Database: Enrichr library RNA-Seq Disease Gene and Drug Signatures from GEO
Study: GSE64824
Set type: genes differentially expressed between conditions of a GEO RNA-seq study
Resource: http://www.ncbi.nlm.nih.gov/geo/

Up-regulated or higher (733):
Acaa1a, Gapdh, Cdh2, Mgst1, Hsp90aa1, Serpina3n, Rpl35, Apoa4, Slc25a47, Rpl28-ps1, Gch1, Nudt4, Hbb-bs, Rps3a1, Bnip3, Sdc2, Tmem259, Dio1, Acly, Angptl4, Osgin1, Itm2b, Keg1, Aldh4a1, Uqcr11,
Polr2a, Ly6e, Rpl7, Rps17, Mdh2, Eng, Csde1, Ugt1a9, Idh3b, Wbp2, Maf, Saa2, Rpl32, Tmem176b, Cluh, Acad11, Cyp4v3, Atp5f1b, Hint1, Il6st, Rpl10a, Ugt2b5, Msra, Rps8, Aldh6a1,
Sec14l2, Rpl41, Tmt1a, 4833439L19Rik, Myo1c, Slc6a9, Nfic, Mttp, Acat3, Pipox, Agt, Caprin1, Cyc1, Cfhr1, Cyp2a4, Rack1, Apoe, Hsd17b2, Pfn1, Wipf3, Ogdh, Nsmf, Fbp1, Fah, Akr1c6,
Mup10, Acbd5, Sdhd, C1qc, Slc19a2, Tle5, Adh1, Itih2, Anxa7, Jund, Atp5mg, Aldh7a1, Rps2, Ftl1, Uba52rt, Lgals3bp, Pgrmc1, Eif5, Rapgef4, Ugt2b35, Socs2, Rps15, Cyb5a, Gstm4, Gpx1,
Capns1, Bdh1, Hmgcs1, Ctss, Cdo1, Pygl, Rpl21, Prdx1, Creg1, Mlxipl, Gstk1, Hsd17b10, Vtn, Glud1, Rps11, Hacd2, Krt8, Sorbs2, Slc25a20, Alas2, Sod1, Rpl36, Gm10123, Sdc1, Eci2,
Pemt, Sh3d19, Ctsl, Srxn1, Acaa1b, Atf5, Rpl18, Gpd2, Dst, Aldh2, Alb, Cyp4f15, Hacd3, Miga1, Brd4, Slc25a15, Rps16, Slc48a1, Pabpc1, Lyz2, Prdx6, Anxa5, Fmo1, Pgd, Cyp2a12,
Blvrb, Col3a1, Gcdh, Prrc2a, Slc10a1, Tuba1b, Ugp2, Tubb4b, Picalm, Otc, Onecut2, Decr2, Apcs, Igfbp1, Hspd1, Myh9, Dmgdh, Etnppl, Idh2, Gm15500, Paics, Lcn2, Rps20, Prelp, Slc6a13,
Eef1a1, Cyp3a25, Ass1, Ahsg, Rhoa, Ppia, Lars2, Aldh3a2, Glo1, Phb2, Gck, Cyp2a5, Fkbp1a, Errfi1, Mup20, Lcp1, Asns, Dlst, Lgmn, Prdx5, mt-Nd3, Slc6a6, Nr1h4, Cpn1, Cox8a,
Hadh, Sdc3, Cfhr2, Acsm1, Cyp3a11, Dsp, Lipa, Tmt1b, Pcbp1, Slc35d1, Rpl26, Abcc3, Slc4a4, Psmd8, Cd74, Cltc, mt-Atp8, Cyp4a14, Csf1r, Btf3, Gstp2, AC149090, Eif4a1, Cyp8b1, Asgr1,
GM15662, Aldh1a7, Cyp4a12a, Rpl13, Slc3a2, Sord, Entpd5, Paqr9, Apoc1, Ang, Gclc, Hagh, Aldh1a1, Dstn, Sult1a1, Dhcr24, Pdia4, Cebpa, Cox5b, Rnaset2b, Rps5, C4bp, Elovl5, Gnmt, Gpd1,
Ech1, Rab14, Hba-a2, Gabarapl1, Scp2, Szrd1, Ywhab, Gm7536, Rpl23, C1s1, Rps7-ps3, Rpl8, Hs6st1, Nr1d1, Oplah, Ugt2b34, Aco2, Rpl23a, Deptor, Sparc, Atp5mc3, Ddx5, Cox6b1, Dpyd, Acaa2,
Atp5pb, Pklr, Csad, Rgn, Lgals9, Sec31a, Gulo, Actg1, Phyh, Elovl6, Gfra1, Pcx, H2-D1, Ugt2b36, Nsdhl, Cat, Tkfc, Zfp36l1, Glyat, Lamp2, Hnrnpk, Acsf2, Pgam1, Dusp3, Rxra,
Abhd2, Hpd, Noct, Rdh11, Got1, Acadvl, Rpl18a, Sptan1, Acat1, Ldha, Tlcd4, Cxcl12, Msmo1, Sardh, Bckdha, Hmgcs2, Slc38a2, Ca3, Eif1, Ccng1, Mat1a, Gm12338, Comt, Nfe2l2, Sdha,
Uqcrc1, Slc22a30, mt-Nd1, Ulk1, Gbe1, Xylb, Pah, Rps26, G6pc1, Calm1, Laptm5, Slc1a2, Egfr, Slc25a22, Suox, Rac1, Fxyd1, Apoc3, Reep6, Bgn, Slc27a2, Fdft1, Selenop, Serinc3, RP24-560O24,
Ap3m1, Igfbp4, Uqcrc2, mt-Co1, Lonp2, Lsr, Habp2, Arhgdia, Chp1, Cdc42, Cep85, Mup14, Galm, Adipor2, Rpl29, Rnase4, Orm2, Dhcr7, Cox4i1, Slc25a3, Acsl4, Stat3, Got2, Gsta3, Ctdsp2,
Hadhb, Ghitm, Pnpla2, Sos2, Gm29216, Hsd17b4, Tat, Hspa9, Etfdh, Gstm3, Slc7a2, Pgk1, Lonp1, C1qb, Txnip, Atp6v0c, Akr7a5, Ptbp1, Atp5f1a, mt-Nd2, Slco1b2, mt-Atp6, Ccnd1, Gc, Bkgd,
Slc25a10, Tbx3, Cyp2c38, Ethe1, Gm10275, Chd4, Etfa, H3f3a, Pmpcb, Uba1, Mtrnr2l7, Tubb5, Gclm, Capzb, C6, Gne, H6pd, Plpp3, Aox3, Hgd, Cmip, Rab7, Aldob, Rpl4, Scd2,
Creb3l3, Eps8l2, Dync1h1, Dap, Cyp2c70, Serpina6, Eif5a, App, Hmgcl, Gpx4, Slc25a5, Cap1, Ephx1, Atxn2l, Rpl3, Xdh, Mup15, Cth, Rgs5, Fads2, Ptms, Srrm2, Plk3, Cyp2d10, Cd5l,
Serinc1, Phb1, Dhdh, Cald1, Adora1, Gnai2, Sqstm1, Slc13a3, Rps18, Por, Lactb2, Hamp, Fdps, Agmat, Eno1, Rps3, Nfix, Eif4g2, Abcc9, Psap, Sqle, Tgfbi, Gpt2, Tob1, Mif,
Cbs, Apoa5, Aadat, Rpsa, Cps1, Rps7, Hsp90b1, Serpina4-ps1, Ifitm3, Prkar1a, Bhmt, Aldoa, Actn4, Slc25a39, Ces3a, Nrp1, Ndufa10, mt-Nd5, Sod2, Tsku, Son, Ctnnb1, Akr1c14, Rpl7a, Cyp51,
Tmem176a, mt-Co3, Cs, Arf6, Elovl2, Ctsa, Plvap, Ugt1a1, Chpt1, Nopchap1, Gnb1, Dcn, Tdo2, Serpinc1, Nrn1, Ptma, Chdh, Cpt2, Fh1, Suclg2, Acadm, Saa1, BC005537, Adk, Atp5f1c,
Ddt, Spint2, Rps24, Gm4952, Bzw1, Cox6a1, Oat, Ncor1, Hibadh, mt-Nd6, Ywhaz, Cyp2d9, Dhrs3, Nedd4, Gpcpd1, Zbtb20, Gm42927, Me1, Lhpp, Cp, Sptbn1, Cldn2, Mthfd1, Skp1, Myl12a,
Dnase1l3, Mlf2, Slc40a1, Saa3, Rps4x, Cfl1, Nfib, Ubb, Rps14, Sdhb, Cav1, Khk, Mup13, Rps6-ps4, Trim24, Apoc2, Wnk1, Ucp2, mt-Co2, Iqgap2, Coxfa4, Tkt, Vwa8, Arl5a, Kif1b,
Acot12, Chd9, Ccs, Sc5d, Lpin1, Sorbs3, Ndrg2, Cyp2c23, Asl, Nhsl3, Gdi2, Hnf4a, Myl6, Echs1, Tff3, Hspa8, Ube2d3, Gstm1, Akr1a1, Ttr, Ces2e, Cldn3, Rps27, Gsta1, Ptbp3,
Abat, Arhgef12, Acox2, Rnasek, Prlr, Rnf10, Mt2, Arl6ip1, Cycs, mt-Nd4l, Ywhah, Igfbp7, Ctsd, Acss2, Hsd3b5, Tpm3, Rpl13a, Trp53inp1, Hsd3b7, Clec4f, Ndufv1, Ubxn1, Huwe1, Rgs16, Mbl2,
Sephs2, Mup17, Ctsz, Actb, Rpl6, Hao1, Slc2a2, Aars1, Uqcr10, Glul, Anpep, Cyb5r3, Tpmt, Ywhae, Eeig1, Rpl28, Cbr1, Alas1, Mup19, Crot, Serpina3k, Nudt7, Rpl15, Rbp4, Cox6c,
Mtus1, Txn1, Grn, Idi1, Tmem243, Myl12b, Pltp, Gjb2, Mknk2, Pkp4, Rarres2, Gm28661, Hpx, Rplp1, Mt1, Hba-a1, Cd164, Atp2a2, Aplp2, Mmp15, Ugdh, Serpina7, Ddb1, Spp1, Clmn,
Slc16a10, Cyp7a1, Kynu, C1ra, Elovl3, Hsp90ab1, Rpl17, Gstp1, Palmd, Cpt1a, Tns1, Hadha, Fth1, Cnn3, Plin2, Cyp4f14, Gys2, Prdx3, Inhbe, mt-Cytb, Ak3, 2900026A02Rik, Mcl1, Hsd17b12, Tgm2,
Eef2, Eif4b, Trap1, Ecm1, Rpl19, Tpi1, Chchd2, Grina, Igf1, Mup11, Cyp7b1, Krt18, Ceacam1, Ttpa, Uba52, Aqp9, Mdh1, Apoh, Slco1a1, Steap4, Oaz1, Scarb2, Shmt2, Dpys, Arrdc3,
Reln, Pck1, Slc25a25, Rps10, Gpi1, Kng1, mt-Nd4, Bsg

Down-regulated or lower (710):
Aadac, Aass, Abat, Abca1, Abca2, Abca3, Abca6, Abca8a, Abcb4, Abcc2, Abcc6, Abcd3, Abcg5, Abcg8, Abhd17a, Acaa1b, Acaca, Acacb, Acad11, Acat2, Acbd5, Acly, Aco1, Acox1, Acox2,
Acsl1, Acsl5, Acsm3, Acsm5, Acss2, Adam11, Adam9, Adra1b, Afm, Afmid, Agpat2, Agpat3, Agt, Agxt, Ahcy, AI182371, Ak2, Ak3, Akr1d1, Alas2, Alb, Aldh1l1, Aldh6a1, Aldh7a1, Aldh8a1,
Aldh9a1, Ambp, Amdhd1, Amfr, Amy1, Angptl3, Aox3, Apcs, Apoa1, Apoa2, Apoa4, Apoa5, Apob, Apoc1, Apoc3, Apoc4, Apoe, Apof, Apoh, Apol7a, Apol9b, Apon, Arcn1, Arg1, Arrdc3,
Asl, Aspg, Ass1, Atosa, Atp11c, Atp1a1, Atp5f1d, Atp5mc3, Atp5pf, Atp5po, Atp9a, Atraid, Atrnl1, Azgp1, B2m, B4galnt1, Baat, Bhmt, Bhmt2, Bloc1s1, Bola3, Bst2, Btbd1, Btd, C1rl,
C3, C4b, C8a, C8b, C8g, C9, Ca3, Calm1, Calr, Camk1d, Canx, Ca5a, Carhsp1, Ccl9, Cd1d1, Cd302, Cd36, Cd81, Cdhr5, Cdk5rap3, Cdo1, Cep85, Cers2, Ces1b, Ces1c,
Ces1d, Ces1e, Ces1f, Ces1g, Ces2a, Ces2c, Ces3a, Ces3b, Cfb, Cfh, Cfhr2, Cfi, Chchd10, Chpt1, Cideb, Cisd1, Clcn2, Clec2d, Clptm1l, Clu, Cmah, Cnpy3, Col18a1, Copa, Cope,
Copz1, Coq8a, Cox6c, Cpb2, Cpn2, Cps1, Cpt2, Creb3l2, Creb3l3, Creld2, Crp, Ctsb, Ctsc, Cyb5a, Cyb5b, Cyp1a2, Cyp27a1, Cyp2c29, Cyp2c50, Cyp2c54, Cyp2c67, Cyp2c68, Cyp2d22, Cyp2d26, Cyp2d40,
Cyp2d9, Cyp2e1, Cyp2f2, Cyp2j5, Cyp2u1, Cyp3a13, Cyp3a25, Cyp4a10, Cyp4a12b, Cyp4f15, Cyp4v3, Cyp51, Cyp8b1, Daglb, Dap, Dbi, Dbt, Dcaf11, Dcxr, Ddi2, Ddost, Ddrgk1, Ddt, Dera, Derl2,
Dgat2, Dhcr24, Dhcr7, Dio1, Dnaja1, Dnajb11, Dnajb9, Dnajc3, Dnase2b, Dpp7, Dpyd, Dsg2, Dynll2, Ebp, Ebpl, Ece1, Ech1, Echs1, Edem1, Edem2, Eef1g, Ehhadh, Eif4a2, Elovl2, Elovl5,
Elovl6, Ephx2, Ergic3, Ero1b, Erp44, Etfa, Etnk2, F10, F11, F12, F13b, F2, F5, F7, F9, Tmem19, Fabp1, Fabp2, Fads1, Fads2, Fah, Fasn, Fdft1, Fdps, Fetub,
Fga, Fgb, Fgf1, Fgg, Fgl1, Fkbp2, Fkbp4, Flot2, Fmo5, Fn1, Foxq1, Ftcd, Furin, G0s2, Gabarap, Gabbr2, Gamt, Gcdh, Gfra1, Ghr, Ginm1, Gjb1, Glo1, Glrx, Gls2,
Gm10177, Mug7-ps, Gm28437, Gm28438, Gm28661, Gm29216, Gm2a, Cfhr4, Gm4956, Gnas, Gnmt, Gns, Golgb1, Gorasp2, Gpat4, Gpr108, Gpt, Grhpr, Gstm2, Gstp1, Gstt2, Gstt3, Gstz1, H2-D1, H2-K1,
H2-Q10, H2-Q7, H2-T22, H2-T23, Haao, Hal, Hamp2, Hba-a1, Hba-a2, Hbb-bs, Hbb-bt, Hebp1, Herpud1, Hes6, Hgfac, Hgsnat, Hibadh, H13, Hmgcr, Hmgcs1, Hoga1, Hp, Hpd, Hpgd, Hpn,
Hpx, Hrg, Hsd11b1, Hsd17b10, Hsd17b11, Hsd17b13, Hsd17b7, Hsd3b2, Hsd3b3, Hsd3b5, Hsd3b7, Hsp90aa1, Hsp90b1, Hspa5, Hykk, Hyou1, Idi1, Ido2, Igf2r, Igfbp2, Il1rap, Il6ra, Ildr2, Inmt, Insig1,
Insig2, Irf2, Itih1, Itih3, Itih4, Ivd, Kif1c, Klf13, Klf9, Klkb1, Kmo, Kng1, Kng2, Krtcap2, Kyat3, Lamp1, Lars2, Lcn2, Ldlr, Lect2, Lifr, Limd2, Lipc, Lman1, Lman2,
Lpgat1, Lpin1, Lrg1, Lrp1, Lrrc3, Lsr, Lss, Magt1, Man2a2, Man2b2, Manf, Map2k2, Map2k3, Marveld1, Masp2, Mbl1, Mbl2, Mdh1, Me1, Met, Mfn2, Mfsd2a, Slc60a2a, Mgat2, Mgll,
Mgst1, Mia2, Mia3, Mid1ip1, Miga2, Mims1, Mlec, Mmp19, Moxd1, Mpc1, Mpc2, Msmo1, Msrb1, Mst1, mt-Nd4l, Mtss1, Mug3-ps, Mug1, Mug2, Mup11, Mup12, Mup13, Mup14, Mup15, Mup16,
Mup17, Mup18, Mup19, Mup2, Mup21, Mup3, Mup7, Mup9, Mxd4, Mydgf, Myo1b, Nat8f1, Nat8f2, Ncln, Ndrg2, Ndufa9, Ndufb11, Ndufb9, Ndufs2, Nfia, Nherf1, Nipsnap1, Nit2, Nme2, Nr0b2,
Nrn1, Nsdhl, Nucb1, Nudt7, Oaf, Odc1, Orm1, Orm2, Os9, Ostc, Otc, P4hb, Paox, Papss2, Paqr7, Pbld2, Pcbd1, Pcbp2, Pccb, Pcdh1, Pcsk6, Pcsk9, Pcx, Pcyt2, Pdap1,
Pdcd4, Pde3b, Pdia3, Pdia4, Pdia6, Pecr, Perp, Pex5, Pgm2, Pgrmc2, Phlda1, Pigr, Pla1a, Pla2g6, Plbd2, Plg, Plin2, Plod1, Pls3, Plxnb2, Pm20d1, Pmvk, Pon1, Ppa1, Ppara,
Ppib, Ppm1k, Ppp1r15b, Ppp1r3b, Ppp2r5a, Prdx4, Prdx6, Prg4, Prkcsh, Prlr, Proc, Prodh, Proz, Prr16, Psen2, Ptprd, Ptprf, Pxmp2, Pzp2, Qdpr, Qprt, Qsox1, Rarres1, Rarres2, Rassf3,
Rdh11, Rdh7, Retreg2, Retreg3, Retsat, Rgn, Rhobtb1, Rida, Rmdn2, Rnf125, Rnf130, Rorc, Rpl10-ps3, Rpl36al, Rpn1, Rpn2, Rps6, Rrbp1, Saa1, Saa2, Saa4, Saraf, Sardh, Sc5d, Scap,
Scarb1, Scd1, Scly, Scp2, Sdc4, Sdf2l1, Sdr9c7, Sds, Sec14l2, Sec23b, Sec24d, Sec61a1, Sec61b, Sec63, Selenbp1, Selenbp2, Selenop, Selenos, Sema4g, Sephs2, Serf2, Serp1, Serpina10, Serpina11, Serpina1a,
Serpina1b, Serpina1c, Serpina1d, Serpina1e, Serpina3k, Serpina3m, Serpina3n, Serpind1, Serpinf1, Serpinf2, Serping1, Sfxn1, Shmt1, Sidt2, Sil1, Slc10a2, Slc16a12, Slc16a2, Slc20a2, Slc22a1, Slc23a1, Slc25a1, Slc25a10, Slc25a17, Mup1,
Slc26a1, Slc27a2, Slc27a5, Slc29a1, Slc33a1, Slc35b1, Slc37a4, Slc38a10, Slc38a3, Slc38a4, Slc39a4, Slc39a7, Slc41a2, Slc46a1, Slc7a2, Slco1a1, Slco1a4, Slco1b2, Slco2b1, Smarcc2, Snd1, Sod1, Sord, Spcs2, Spcs3,
Spp2, Sqle, Srebf1, Srpra, Ssr1, Ssr3, Ssr4, St3gal3, St3gal4, St3gal5, Stard10, Stard4, Stim2, Stt3a, Stub1, Sucnr1, Sult1b1, Sult1d1, Sult2a8, Surf4, Syvn1, Taldo1, Tapbp, Tat, Hc,
Tcn2, Tdo2, Tecr, Tex2, Tex264, Tfr2, Thrsp, Tlcd2, Tm7sf2, Tm9sf3, Tmbim6, Tmed10, Tmed2, Tmem135, Tmem14c, Tmem205, Tmem208, Tmem214, Tmem238, Tmem254, Tmem59, Tmem86b, Tmem94, Tmprss6,
Tpm3-rs7, Tpp1, Tprkb, Tpt1, Trabd, Tram1, Trf, Trp53inp2, Tsc22d3, Ttc13, Ttc36, Ttc39c, Ttr, Txndc11, Txndc15, Txndc5, Tymp, Ubc, Ubxn4, Ufl1, Uggt1, Ugt1a5, Ugt2a3, Ugt2b1, Uox,
Upb1, Upp2, Uqcrq, Uroc1, Uso1, Usp2, Vcp, Vnn3, Wfdc21, Xbp1, Yif1a
